Organism: Homo sapiens
Source: Enrichr library Old CMAP
Set type: genes differentially expressed after treatment with a drug or compound
Resource: http://www.broadinstitute.org/cmap/

Up-regulated or higher (100):
- IGFBP5 (insulin like growth factor binding protein 5)
- EPOR (erythropoietin receptor)
- TLN2 (talin 2)
- XIST (X inactive specific transcript)
- KCTD12 (potassium channel tetramerization domain containing 12)
- MYH2 (myosin heavy chain 2)
- UCHL1 (ubiquitin C-terminal hydrolase L1)
- NID1 (nidogen 1)
- IGLL3P (immunoglobulin lambda like polypeptide 3, pseudogene)
- HAP1 (huntingtin associated protein 1)
- NEUROG2 (neurogenin 2)
- USH1C (USH1 protein network component harmonin)
- CHRNA2 (cholinergic receptor nicotinic alpha 2 subunit)
- NEFM (neurofilament medium chain)
- NELL2 (neural EGFL like 2)
- TMEM63A (transmembrane protein 63A)
- CD70 (CD70 molecule)
- VPS13D (vacuolar protein sorting 13 homolog D)
- PPP2R3B (protein phosphatase 2 regulatory subunit B''beta)
- CYP2A6 (cytochrome P450 family 2 subfamily A member 6)
- ZFPL1 (zinc finger protein like 1)
- MMP14 (matrix metallopeptidase 14)
- GRIA3 (glutamate ionotropic receptor AMPA type subunit 3)
- MAOB (monoamine oxidase B)
- KIAA0485
- CHRNE (cholinergic receptor nicotinic epsilon subunit)
- SPACA9 (sperm acrosome associated 9)
- CRYBG2 (crystallin beta-gamma domain containing 2)
- CCL22 (C-C motif chemokine ligand 22)
- KRT75 (keratin 75)
- ARHGEF28 (Rho guanine nucleotide exchange factor 28)
- PPARD (peroxisome proliferator activated receptor delta)
- IL1RAP (interleukin 1 receptor accessory protein)
- RUNX1 (RUNX family transcription factor 1)
- MAPK8 (mitogen-activated protein kinase 8)
- LDLR (low density lipoprotein receptor)
- PKLR (pyruvate kinase L/R)
- PKNOX2 (PBX/knotted 1 homeobox 2)
- SH3GL2 (SH3 domain containing GRB2 like 2, endophilin A1)
- AZGP1 (alpha-2-glycoprotein 1, zinc-binding)
- KDM4B (lysine demethylase 4B)
- DPP4 (dipeptidyl peptidase 4)
- TSNAXIP1 (translin associated factor X interacting protein 1)
- LMNA (lamin A/C)
- LDHB (lactate dehydrogenase B)
- LINC00260 (long independently transcribed non-coding RNA 260)
- EVA1B (eva-1 homolog B)
- ZDHHC8BP (ZDHHC8B, pseudogene)
- HEY1 (hes related family bHLH transcription factor with YRPW motif 1)
- GUCY1B1 (guanylate cyclase 1 soluble subunit beta 1)
- CALCB (calcitonin related polypeptide beta)
- SLC2A3 (solute carrier family 2 member 3)
- PLCD1 (phospholipase C delta 1)
- TTC12 (tetratricopeptide repeat domain 12)
- PDLIM3 (PDZ and LIM domain 3)
- KIF5A (kinesin family member 5A)
- PLPBP (pyridoxal phosphate binding protein)
- PBX2 (PBX homeobox 2)
- VIM (vimentin)
- MYOF (myoferlin)
- NPTX2 (neuronal pentraxin 2)
- TCEAL9 (transcription elongation factor A like 9)
- GPR183 (G protein-coupled receptor 183)
- GSTP1 (glutathione S-transferase pi 1)
- PNPLA3 (patatin like domain 3, 1-acylglycerol-3-phosphate O-acyltransferase)
- TRPM4 (transient receptor potential cation channel subfamily M member 4)
- SKAP1 (src kinase associated phosphoprotein 1)
- SYN2 (synapsin II)
- HIPK3 (homeodomain interacting protein kinase 3)
- AKR1B1 (aldo-keto reductase family 1 member B)
- ALDH2 (aldehyde dehydrogenase 2 family member)
- DAAM2 (dishevelled associated activator of morphogenesis 2)
- LCP2 (lymphocyte cytosolic protein 2)
- SVEP1 (sushi, von Willebrand factor type A, EGF and pentraxin domain containing 1)
- SPEG (striated muscle enriched protein kinase)
- DHX34 (DExH-box helicase 34)
- SEMA5A (semaphorin 5A)
- KDR (kinase insert domain receptor)
- PRLH (prolactin releasing hormone)
- TRMT1 (tRNA methyltransferase 1)
- CNN3 (calponin 3)
- ADAM28 (ADAM metallopeptidase domain 28)
- ERBB4 (erb-b2 receptor tyrosine kinase 4)
- KCNIP1 (potassium voltage-gated channel interacting protein 1)
- GSPT1 (G1 to S phase transition 1)
- HAND1 (heart and neural crest derivatives expressed 1)
- ICAM1 (intercellular adhesion molecule 1)
- INPP4A (inositol polyphosphate-4-phosphatase type I A)
- CD1E (CD1e molecule)
- SLC52A1 (solute carrier family 52 member 1)
- DYNC1LI2 (dynein cytoplasmic 1 light intermediate chain 2)
- FAM76A (family with sequence similarity 76 member A)
- ZMIZ2 (zinc finger MIZ-type containing 2)
- CHST2 (carbohydrate sulfotransferase 2)
- LOC91316
- ITGB1 (integrin subunit beta 1)
- BCL11A (BCL11 transcription factor A)
- GAS7 (growth arrest specific 7)
- CUX2 (cut like homeobox 2)
- PURG (purine rich element binding protein G)

Down-regulated or lower (100):
ABCA12, ABLIM3, ACSF2, ADGRE5, AEN, AMT, ARID3B, ASL, B3GNT3, BAHCC1, C8ORF60, CA5BP1, CAPG, CBX8, CCNO, CDK20, CDK3, CEP97, CLBA1, CSTA, CYP26A1, ENTPD7, EPB41L5, EXO5, FAM131A,
FBXL7, FBXO31, GAMT, GASK1B, GFI1, GLI3, GNA14, GTF3C5, GUSBP3, H2BC11, IFI35, IL12RB1, INO80D, JHY, JMJD4, KANSL1L, KDM8, KIAA0319L, KLHL28, LINC00597, LOC100288387, LRRC61, MGC12488, MICOS10P1, MNX1,
MRPL41, MVD, MYL5, NALF1, NDE1, NKAIN1, NLRX1, NUP62CL, OAS3, ODAD2, OVOL1, PACS1, PAIP2B, PDK4, PHC1, PRODH, PRPH, PXN, RAD51B, RALGPS2, RFXAP, RNF39, RPL10L, SCD5, SCN1B,
SEC61A2, SGCG, SIRT6, SLC25A23, SLC36A1, SLC5A5, SMG1, SOWAHC, SUPT5H, TAOK1, THBS3, TMEM183A, TMEM242, TMPRSS3, TRDMT1, TTLL1, UPK3B, VWA1, XAB2, ZCWPW1, ZNF286A, ZNF408, ZNF551, ZNF573, ZW10

Set: bephenium hydroxynaphthoate-5628
